# Markers Of Dentate Nucleus In Cerebellar Nucleus PMID22996553

Organism: Homo sapiens
Source: Enrichr library HDSigDB Human 2021
Set type: gene signatures collected for Huntington's disease research
Resource: https://www.hdinhd.org/

Genes (33):
- AGAP2 (ArfGAP with GTPase domain, ankyrin repeat and PH domain 2)
- AMDHD1 (amidohydrolase domain containing 1)
- ARPP21 (cAMP regulated phosphoprotein 21)
- BDKRB2 (bradykinin receptor B2)
- C1QL3 (complement C1q like 3)
- CARMIL2 (capping protein regulator and myosin 1 linker 2)
- CDH8 (cadherin 8)
- CRLF1 (cytokine receptor like factor 1)
- CRYM (crystallin mu)
- DIRAS1 (DIRAS family GTPase 1)
- EIF4E1B (eukaryotic translation initiation factor 4E family member 1B)
- EPHA6 (EPH receptor A6)
- FBLN7 (fibulin 7)
- GULP1 (GULP PTB domain containing engulfment adaptor 1)
- KITLG (KIT ligand)
- LHX2 (LIM homeobox 2)
- LMO1 (LIM domain only 1)
- MRAP2 (melanocortin 2 receptor accessory protein 2)
- MTUS2 (microtubule associated scaffold protein 2)
- NWD2 (NACHT and WD repeat domain containing 2)
- ONECUT2 (one cut homeobox 2)
- RAB6B (RAB6B, member RAS oncogene family)
- RPH3A (rabphilin 3A)
- SEZ6 (seizure related 6 homolog)
- SLC25A41 (solute carrier family 25 member 41)
- SRRM4 (serine/arginine repetitive matrix 4)
- TDRD1 (tudor domain containing 1)
- TENM2 (teneurin transmembrane protein 2)
- TEX29 (testis expressed 29)
- TPD52L1 (TPD52 like 1)
- VSIG8 (V-set and immunoglobulin domain containing 8)
- VSTM2A (V-set and transmembrane domain containing 2A)
- VWDE (von Willebrand factor D and EGF domains)

Study: PMID:22996553
